Gene list: Asciminib_MIA PaCa-2
Species: Homo sapiens
Database: Harmonizome dataset Tahoe Therapeutics Tahoe 100M Perturbation Atlas
Description: Asciminib perturbation in MIA PaCa-2 cell line (Tahoe Therapeutics)
Set type: drug perturbation
Association: gene-drug perturbation associations by differential expression of gene following drug perturbation
Measurement: gene expression by RNA-seq

Increased expression (100):
PTMA, HLA-B, HSP90AB1, RPL37A, TMSB4X, RPL35A, RPS8, RPS3, RASSF8, POTEF, RPS12, PPP2R2A, ENO2, MCL1, RPL37, NUP58, RPS10, RPL31, HNRNPH1, RPS23, EIF4A2, SPAG9, MATR3, WDR43, SET,
YWHAE, B2M, EEF2, APP, PCBP2, HNRNPU, NPM1, YWHAG, RPS27A, DLG1, ATP13A3, RPL38, TSC22D2, ANKRD11, DNAJC5, OGA, GDI2, TPT1, EIF3A, RPLP2, MEMO1, WAC, RPS24, ZFP36L1, RPL36A,
VDAC1, LRPPRC, IPO7, DENND5A, CAMTA1, RPS13, HSPA9, ISG15, PTPRF, RPS6, CHD1, RNF145, NAP1L1, RPS25, TPM3, RPL26, IBTK, SPIRE1, HDGF, UAP1, ZKSCAN1, FXR1, HBS1L, ADAM9, HSPA5,
ECPAS, BCLAF1, BIRC6, GNB1, CANX, CTBP2, CNOT1, HNRNPA1, FAR1, SERPINA3, DHX15, SRRM2, USP36, UBR4, DYNC1H1, CCNL1, ACTR3, SMG1, HOOK2, CNBP, GARS1, CAVIN1, USP9X, XPO6, HSPD1

Decreased expression (100):
- MT2A (metallothionein 2A)
- GAPDH (glyceraldehyde-3-phosphate dehydrogenase)
- PSD3 (pleckstrin and Sec7 domain containing 3)
- TM4SF1 (transmembrane 4 L six family member 1)
- MT1X (metallothionein 1X)
- TMSB10 (thymosin beta 10)
- IMMP2L (inner mitochondrial membrane peptidase subunit 2)
- MT1E (metallothionein 1E)
- VIM (vimentin)
- HSP90B1 (heat shock protein 90 beta family member 1)
- CD44 (CD44 molecule (IN blood group))
- EMP1 (epithelial membrane protein 1)
- ASAP1 (ArfGAP with SH3 domain, ankyrin repeat and PH domain 1)
- GPRC5A (G protein-coupled receptor class C group 5 member A)
- GBE1 (1,4-alpha-glucan branching enzyme 1)
- LOC112694756 (uncharaterized LOC112694756)
- TNFRSF10D (TNF receptor superfamily member 10d)
- CADM2 (cell adhesion molecule 2)
- GCLM (glutamate-cysteine ligase modifier subunit)
- DPYD (dihydropyrimidine dehydrogenase)
- ANGPTL4 (angiopoietin like 4)
- TP63 (tumor protein p63)
- ZBTB38 (zinc finger and BTB domain containing 38)
- WWTR1 (WW domain containing transcription regulator 1)
- NPAS2 (neuronal PAS domain protein 2)
- PLSCR1 (phospholipid scramblase 1)
- SERPINE1 (serpin family E member 1)
- IGF2BP3 (insulin like growth factor 2 mRNA binding protein 3)
- KLF6 (KLF transcription factor 6)
- STAT1 (signal transducer and activator of transcription 1)
- PDE10A (phosphodiesterase 10A)
- KMT2E (lysine methyltransferase 2E (inactive))
- NUCKS1 (nuclear casein kinase and cyclin dependent kinase substrate 1)
- PTPN12 (protein tyrosine phosphatase non-receptor type 12)
- SMYD3 (SET and MYND domain containing 3)
- DDX60L (DExD/H-box 60 like)
- PARP14 (poly(ADP-ribose) polymerase family member 14)
- MCTP1 (multiple C2 and transmembrane domain containing 1)
- SLC20A1 (solute carrier family 20 member 1)
- S100A6 (S100 calcium binding protein A6)
- SERPINB9 (serpin family B member 9)
- RIGI (RNA sensor RIG-I)
- ANKRD12 (ankyrin repeat domain 12)
- CFLAR (CASP8 and FADD like apoptosis regulator)
- SPIDR (scaffold protein involved in DNA repair)
- PRELID2 (PRELI domain containing 2)
- CFAP299 (cilia and flagella associated protein 299)
- ZMYND8 (zinc finger MYND-type containing 8)
- SLCO1B3 (solute carrier organic anion transporter family member 1B3)
- SEMA3A (semaphorin 3A)
- DST (dystonin)
- PRKRIP1 (PRKR interacting protein 1)
- RAD51B (RAD51 paralog B)
- RUNX1 (RUNX family transcription factor 1)
- BCKDHB (branched chain keto acid dehydrogenase E1 subunit beta)
- SVIL (supervillin)
- GNGT1 (G protein subunit gamma transducin 1)
- EXOC4 (exocyst complex component 4)
- BICD1 (BICD cargo adaptor 1)
- ITFG1 (integrin alpha FG-GAP repeat containing 1)
- SON (SON DNA and RNA binding protein)
- ACTG1 (actin gamma 1)
- BIRC3 (baculoviral IAP repeat containing 3)
- H1-0 (H1.0 linker histone)
- TPI1 (triosephosphate isomerase 1)
- ZDHHC14 (zDHHC palmitoyltransferase 14)
- DNTTIP1 (deoxynucleotidyltransferase terminal interacting protein 1)
- S100A10 (S100 calcium binding protein A10)
- TAS2R14 (taste 2 receptor member 14)
- PHLDA1 (pleckstrin homology like domain family A member 1)
- CENPF (centromere protein F)
- YBX3 (Y-box binding protein 3)
- PRDX1 (peroxiredoxin 1)
- RPS4X (ribosomal protein S4 X-linked)
- CMIP (c-Maf inducing protein)
- LGALS1 (galectin 1)
- SSH2 (slingshot protein phosphatase 2)
- TFPI (tissue factor pathway inhibitor)
- VEGFC (vascular endothelial growth factor C)
- FOSL1 (FOS like 1, AP-1 transcription factor subunit)
- SPRY4 (sprouty RTK signaling antagonist 4)
- ERCC1 (ERCC excision repair 1, endonuclease non-catalytic subunit)
- TNFRSF6B (TNF receptor superfamily member 6b)
- EREG (epiregulin)
- NFE2L2 (NFE2 like bZIP transcription factor 2)
- BABAM2 (BRISC and BRCA1 A complex member 2)
- LHX1 (LIM homeobox 1)
- DNER (delta/notch like EGF repeat containing)
- CDK6 (cyclin dependent kinase 6)
- USP34 (ubiquitin specific peptidase 34)
- ATP2B4 (ATPase plasma membrane Ca2+ transporting 4)
- JUN (Jun proto-oncogene, AP-1 transcription factor subunit)
- ANXA1 (annexin A1)
- SMC4 (structural maintenance of chromosomes 4)
- SDCCAG8 (SHH signaling and ciliogenesis regulator SDCCAG8)
- ANTXR2 (ANTXR cell adhesion molecule 2)
- NT5E (5'-nucleotidase ecto)
- PHLDB2 (pleckstrin homology like domain family B member 2)
- KDM4C (lysine demethylase 4C)
- EGR1 (early growth response 1)
